Silenced gene: COL6A1
Species: Homo sapiens
Database: CM4AI KOLF21J CRISPRi Gene Perturbation Atlas, Harmonizome

Up-regulated genes (222):
ABCA4, ABCA8, ADRB2, AIFM3, ANKRD30B, ANP32E, APBB1IP, APOH, ARK2N, ARMC8, ASGR2, ATP2B3, ATP6AP2, BMP8A, C12orf57, C14orf180, C16orf78, C1orf115, C1orf141, C1orf232, C7orf57, CARD16, CCDC198, CCDC9B, CCR4,
CD3D, CD6, CDKN2B, CDRT15L2, CEACAM8, CEP55, CFAP68, CHAD, CIMIP4, CLEC4C, CNOT8, CNR2, COL8A1, CPA2, CRB1, CSDC2, CTNNA2, CTSB, CUTC, CYBB, DDX19B, DGCR6, DIPK1C, DLL4, DMP1,
DOK7, DRC7, DSC1, EIF3D, ENDOU, EPO, EXOC3L2, FAM110A, FAM111B, FAM135B, FAM153A, FAM161B, FAM187B, FAM240A, FFAR4, FGF19, FGR, FLII, FNDC9, FOXP2, GABRB2, GAD2, GALNTL6, GAPDHS, GBA3,
GFPT1, GJA9, GLYAT, GLYATL3, GPHA2, GPR37L1, H2BC1, HAO2, HCRTR2, HCST, HEMGN, HESX1, HHIPL2, HLX, HRAS, HSD17B13, IFITM10, IHO1, IL17REL, IL21R, IQCH, IRF4, IZUMO1, KCNE4, KCNN4,
KIAA0753, KL, KLHL35, KNG1, KRT3, L1CAM, LAMB4, LANCL1, LGMN, LRRC24, LRRC72, LRRK2, MAEL, MAGEC3, MAP6D1, MAPK11, MED17, MEF2C, MEIG1, MFAP5, MIEF2, MYL10, MYOM3, NDRG1, NEDD4L,
NEIL1, NFATC2, NGB, NIM1K, NPIPB15, NT5DC4, NTRK1, NWD1, OR10A2, OR1A1, OR2A12, OR2D2, OR2L5, OR2T8, OR52N2, OSTN, OTOP2, P2RY11, PA2G4, PAX7, PCDHB10, PCIF1, PFKFB3, PGA3, PGAM2,
PGR, PHLDB2, PIGM, PIRT, PKD1, PNMA8B, PPP1R15B, PPP1R3D, PRSS54, PRSS56, PSEN1, PTCRA, PTGFR, PTX3, PXMP2, RAB11FIP1, RAB41, RABAC1, RGS9BP, RHOXF2, RNF130, RORC, RP1, RTL5, SAG,
SCG2, SEC61A2, SELL, SERPINA10, SIRT1, SLC22A9, SLC30A2, SLC30A4, SLC36A2, SLC36A4, SLC4A1, SLFN11, SOX21, SPG21, SPRR1B, SYNGR4, SYNM, TAGAP, TAMALIN, TAS2R3, TBC1D28, TBX18, TEX38, THBD, THEMIS,
TLR4, TMDD1, TMEM121, TMEM150C, TNFRSF14, TOMM40, TPBGL, TREML1, TRMT2A, TRPV3, TSPAN32, TUBAL3, TVP23B, UBR7, VTCN1, VWF, WFDC11, WNT2, YLPM1, ZC2HC1B, ZNF488, ZSCAN4
